Organism: Homo sapiens
Source: Enrichr library RummaGEO DrugPerturbations 2025
Set type: genes differentially expressed after treatment with a drug or compound
Resource: https://rummageo.com/

Up-regulated or higher (443):
AASDHPPT, ABCD4, ACBD3, ACTL6A, ADAR, ADCK2, ADI1, ADIPOR1, ADPGK, AHI1, AIRIM, AKAP17A, ALDH1A3, ALDH1B1, AMMECR1L, ANKFY1, ANKLE1, ANXA2, ANXA6, AP2A2, APEX1, AREL1, ARGLU1, ARMC7, ARPC5,
ARPC5L, ARSJ, ASS1, ATG9A, ATP2A2, ATP2B1, ATP5F1B, ATRAID, ATXN3, AURKA, BCHE, BCL9, BICC1, BIN1, BRD2, BTBD10, BTN2A1, C11orf58, C15orf40, C1orf198, C2orf68, CABIN1, CAMK2D, CARD16, CBFA2T2,
CBL, CBX1, CBX3, CCDC14, CCNB2, CCND2, CCNL2, CCP110, CCT2, CCT4, CCT7, CDC42EP3, CDC6, CDCA2, CDK4, CDK9, CEP131, CEP164, CEP57L1, CFAP97, CFH, CGGBP1, CHCHD2, CHD7, CHD8,
CHRNA1, CHTOP, CLINT1, CLIP1, CLNS1A, CLUH, CMTM4, CNN3, COA1, COL27A1, COL8A2, COPA, COX5B, CPNE2, CSDE1, CTBP1, CTNNA1, CTNNB1, CUL2, CUL4A, CYB5R1, CYCS, CYTH3, DCTN1, DDR2,
DDX18, DDX3X, DDX56, DENND4A, DERL2, DGKQ, DNM1L, DROSHA, DST, DTX3, DYNLL1, ECD, ECHS1, EFNB2, EFTUD2, EIF3F, EIF4B, EIF4G1, ELP2, EMC1, ENC1, EPB41, ERCC6L2, ERVK3-1, FAM111A,
FANCI, FAR1, FASTKD1, FBF1, FBXO9, FHIP2A, FHOD1, FNTA, FOXO3, FTL, FZR1, GABARAPL1, GATA2, GATM, GEMIN5, GIGYF1, GINS1, GLO1, GLT8D2, GLYR1, GNS, GPC1, GRB2, GREM1, GRIPAP1,
GRK2, GRN, H3-3B, HEBP2, HECA, HERC1, HEY1, HIKESHI, HILPDA, HMBOX1, HNRNPA1, HNRNPH1, HSP90B1, HSPA4, HUWE1, IARS1, IGF2R, IL6ST, ILF3, INPP5E, INPP5F, IPCEF1, IREB2, KCTD3, KCTD9,
KDM6B, KEAP1, KIAA1614, KIF20B, KPNA1, KPNB1, LBR, LDHD, LEMD3, LFNG, LRIG3, LRPPRC, LTN1, LZTS2, MAP3K7CL, MAP4K4, MAPKAPK3, MAZ, MCAM, MCM5, MDH1, MEF2D, MICAL1, MN1, MOB1A,
MORC3, MRGBP, MRPL21, MRPL51, MSL1, MTPN, MXRA8, MYOD1, NACA, NAGK, NANOS1, NANP, NAXD, NCAPD2, NCBP3, NCOR2, NDUFAF3, NDUFB10, NEMF, NEMP1, NFE2L2, NFU1, NKAP, NKTR, NMD3,
NOP56, NR1H2, NRDC, NSA2, NUDCD2, NUDCD3, NUF2, NUP54, NUP88, OAZ2, OGA, OOEP, OS9, OSBPL2, OSBPL3, PAQR4, PARP1, PARP3, PBK, PDLIM7, PDS5A, PEG10, PGBD5, PGLS, PHF13,
PHGDH, PIEZO1, PIGC, PIK3R1, PIK3R4, PKD1, PKDCC, PKIA, PKM, PLOD2, PLPP1, PLPP5, PLTP, PNISR, POLD1, POM121C, POP5, POU4F1, PPIL1, PPM1G, PPM1H, PPOX, PPP1R9B, PPP2CB, PPP4R1,
PRCP, PRDM4, PRDX3, PREPL, PREX1, PRKAA1, PRKCA, PRKDC, PRRC2B, PSEN2, PSMA5, PSMB4, PSMB7, PSMD2, PSMD4, PTGES2, PTPRA, PYDC1, PYGM, QSOX1, RAB21, RAB24, RAB33B, RABEP2, RAD23B,
RBFA, RBM14-RBM4, RBM5, RBMXL1, RCN1, RGPD2, RHOBTB3, RLIG1, RMI1, RNASE1, RNASE3, RNASE7, RNF138, RNF216, RNF220, RNF40, RPA3, RPAP3, RPL12, RPL21, RPL3, RPL31, RPL32, RPL39, RPL9,
RPN1, RPN2, RPRD1B, RPS12, RPS14, RPS18, RPS27A, RPS7, RPSA, RRBP1, RSF1, RSL24D1, RTL10, RTN2, RTN4, RYR3, S100A2, SAXO4, SCAF8, SCAND1, SEL1L3, SEMA4F, SENP6, SENP7, SETD1A,
SF3A3, SF3B2, SF3B4, SIRT5, SKIC3, SLC25A36, SLC25A6, SLC35B1, SLC7A1, SMARCC1, SMARCE1, SNRNP70, SNX17, SON, SORCS1, SOX13, SPAG9, SPARC, SPDL1, SPNS1, SPRED1, SREBF2, SRRM1, SRRM2, SRSF9,
STC2, STRN4, SULF1, SUN2, SUPT6H, SWAP70, SYNDIG1, TACC3, TAF1, TBC1D1, TGDS, TGOLN2, THAP1, THOC2, TMBIM6, TMED10, TMED2, TMEM106B, TMEM131, TMEM167A, TMEM182, TMEM237, TMEM98, TNFRSF10B, TNIP1,
TNNT1, TNS1, TOP2A, TOP2B, TPT1, TRAF5, TRIOBP, TROAP, TSPAN31, TTC3, TUBA4A, TUBB4B, TXNDC5, TYK2, UBA52, UBAP2L, UBE2A, UBE2B, UBE2Q1, UNC13D, UNK, UQCRQ, USP47, USP5, VDAC2,
VDAC3, VEZF1, VGLL3, VPS13C, VWA8, WAPL, WBP11, WDR33, WDR6, XKR9, XPO1, YBX1, YEATS2, ZCCHC8, ZNF121, ZNF644, ZNF773, ZNFX1

Down-regulated or lower (445):
ABCB6, ABCE1, ACLY, ACTG1, ACTN1, ADAM17, ADGRA3, ADGRE5, ADGRL2, ADNP, AGO4, AGRN, AK1, AK2, AKIRIN1, ALAD, ALDH3A2, ANKRD40, ANKZF1, ANLN, ANXA5, APH1A, APMAP, APP, ARF1,
ARHGAP32, ASAP2, ASB1, ATG14, ATP5ME, ATP5PD, ATP6V1B2, ATRX, ATXN10, B3GALT5, B4GALT5, BAIAP2L1, BAZ1A, BCAT2, BIRC5, BLCAP, BMAL2, BRF1, BTN3A3, C1QTNF1, C1QTNF2, C22orf39, CABLES1, CACNB1, CALR,
CAPN15, CAPN7, CASP7, CBX5, CCNI, CCNK, CDC23, CDC26, CDC7, CDCA7L, CDK12, CDK5R1, CDK5RAP3, CDKN2A, CDON, CELSR3, CENPF, CEP112, CEP250, CHRFAM7A, CKAP5, CLIC4, CLTCL1, CNIH4, COASY,
COG4, COL14A1, COL6A1, CRTAP, CSNK1D, CSPG4, CTDSPL2, CTSV, CYTH2, DAPK1, DCTN2, DDHD2, DDIT4, DDX11, DDX46, DDX5, DEGS1, DENND2B, DERL1, DSTN, DYM, DZIP1, ECPAS, EDF1, EEF1A1,
EEF1G, EEF2, EIF4G2, EIF4H, ELOB, EMC10, EMD, ENGASE, ENO1, EP400, ERLIN2, ERO1A, ESPL1, ETF1, FAM133B, FAM168A, FARSA, FBXL14, FBXL4, FBXO41, FCGBP, FEN1, FKBP1A, FMN1, FNDC3B,
FNDC5, FSCN1, FSD1L, FYCO1, G6PC3, GAA, GANAB, GAPDH, GART, GINS2, GJB1, GNAS, GOLGA4, GPATCH2L, GPN2, GPN3, GPR107, GPR155, GPX4, GTF2H2, HBS1L, HERC5, HEXA, HIF1AN, HLA-C,
HM13, HMCN2, HMGB2, HMGCR, HNRNPA2B1, HNRNPC, HNRNPU, HSPA9, HSPG2, IDH2, IFRD1, IFT122, IGF2, IMPA2, JTB, KANSL1, KATNAL1, KDELR1, KDELR2, KDM5D, KHDC4, KHDRBS1, KIF1B, KLF10, KMT2C,
L3MBTL1, LIMK2, LRIG3, MADD, MAN1C1, MAP4K3, MAP4K5, MAP6D1, MAPKAPK2, MAPRE1, MARCHF9, MARS1, MBD1, MBD4, MBNL2, MCM3, MCM4, MCRS1, MECP2, MED13L, MEF2C, MEST, METAP1, MICAL2, MINDY2,
MKI67, MLF2, MLXIP, MORC4, MPRIP, MRFAP1, MRPL13, MRPL34, MRPL35, MRPL37, MRPL48, MSI2, MYCL, MYH14, NAA10, NAP1L1, NAT10, NAT9, NATD1, NBPF10, NBPF20, NCAPG2, NGFR, NIF3L1, NIPSNAP1,
NPEPPS, NR1D2, NRAS, NRBP2, NSD2, NSUN5, NUFIP2, OFD1, OGT, OLFML2A, OR5AS1, PARP16, PCBP2, PCNX2, PDCD4, PDE4D, PDRG1, PDS5B, PFN1, PFN2, PGP, PHF5A, PIMREG, PIN4, PKN3,
PLAT, PLCG1, PLD3, PLEKHA4, PLXNA1, PMEPA1, PNN, POLE, POLK, POTEF, PPHLN1, PPIA, PPIF, PPP1CB, PPP1R7, PPP2R5C, PPP4R3B, PPP5C, PRORP, PRXL2A, PSIP1, PSMA7, PSMC6, PTGES2, PTK2,
PTPDC1, PTPRS, RAB35, RAB3GAP2, RAB3IP, RABGAP1, RACK1, RALGAPA2, RAP2C, RAPGEF1, RAPH1, RASA2, RBFOX2, RBM12, RBM15, RBM39, RBPMS2, RC3H2, RMND5B, RNASEH1, RNF111, RNF141, RNF169, RNPC3, RPL13A,
RPL14, RPL15, RPL17-C18orf32, RPL22L1, RPL23A, RPL35, RPL6, RPL7, RPL7A, RPL8, RPLP0, RPLP1, RPS11, RPS15A, RPS16, RPS17, RPS20, RPS21, RPS23, RPS27, RPS27L, RPS3, RPS4X, RPS5, RPS6,
RPS6KB1, RPS8, RSL24D1, RTRAF, SARS1, SBNO1, SCAP, SCARB2, SCCPDH, SCYL3, SEPTIN11, SERPINH1, SF3A1, SF3B6, SGCD, SGSM2, SHMT2, SIKE1, SIPA1L3, SKP1, SLC25A37, SLC25A39, SLC33A2, SLC35A3, SLC35E1,
SLC4A7, SLC7A5, SMAD2, SMAP1, SMARCA5, SMARCB1, SMC1A, SMG1, SMUG1, SNRNP40, SNRPA, SNRPD3, SNRPE, SPECC1L, SPTAN1, SRBD1, SRCAP, SRGAP2C, SS18L1, ST3GAL1, ST6GALNAC6, STAG2, STAT3, STIMATE-MUSTN1, STIP1,
STK25, SYNPO2L, TAF13, TAGLN2, TBC1D25, TBC1D9B, TCEA2, TCF7L1, TEX261, TFDP2, TGFBR2, TGIF2, THAP7, TIAL1, TIMELESS, TLN2, TMCO1, TMCO4, TMED4, TMEM214, TMSB10, TNFRSF1A, TNPO1, TPM4, TRAPPC10,
TRIM28, TRIR, TRPC4AP, TRRAP, TSEN54, TSPAN12, TTC13, TTR, TTYH2, TUBA1B, TUSC3, U2SURP, UBXN6, UFM1, UGCG, VAMP2, VCP, VIM, VIPAS39, VOPP1, VPS35L, VSIG2, WARS1, WDR1, WDR41,
WNK1, XPOT, XRCC5, XRN1, YEATS4, YLPM1, YWHAG, ZBTB10, ZBTB25, ZC3H15, ZNF207, ZNF234, ZNF451, ZNF512, ZNF585A, ZNF730, ZNG1A, ZNG1E, ZNHIT6, ZYG11B

Gene set: GSE147240 3 V 1 DASATINIB HUMAN
Study: GSE147240
